# SAAL1

Organism: Homo sapiens
Source: Harmonizome dataset CM4AI KOLF21J CRISPRi Gene Perturbation Atlas
Set type: gene perturbation
Association: gene-gene perturbation associations by differential expression of gene A following perturbation of gene B
Measurement: gene expression by RNA-seq

serum amyloid A-like 1.  (NCBI Entrez Gene Database, 113174)

Increased expression (252):
SRL, SPINK4, NXPH4, PGAM4, HYAL4, ADTRP, PDZD9, TMEM191B, PROB1, GJB3, MUC5B, AIFM3, PLIN1, IL22RA1, SIX1, FOLR1, SLC6A18, ENPP3, LAX1, DNAJC5B, TREM2, SLC26A4, HEATR9, SPAM1, CELF3,
SIGLEC5, LRG1, RSPO3, TMEM121, COL15A1, LBX2, LGALS9, SULT6B1, IFT80, MPP4, RNF39, TMEM132C, NR4A3, FGF7, COPZ2, SOWAHB, SLC30A4, GYPA, MYOM3, ARSF, ARHGEF15, BIRC7, THRSP, POSTN, UBA7,
KCNE1, PDIA2, CCDC83, CSNK2A2IP, STING1, ALDOB, ZNF726, UNC93A, SIM1, DNAAF1, OR2T8, KRT86, NEURL3, SMPX, RASD1, ALPG, TOMT, CIMIP7, EXOC1L, FAM240A, REELD1, PRRT1B, H3-7, SERTM2, LY6L,
CFAP107, PPDPFL, DNAI7, SAMD9L, C15orf62, GATA3, TEX101, DEFB1, WDR38, ARL5C, MAP1LC3C, PTPRB, SLC35D3, RAB41, CPED1, PRB1, WEE2, MEOX2, CATSPERD, DYNAP, WNT9B, TIMD4, IL1R1, VCX3A, UTS2,
GSC, CLDN22, GJD2, ZAN, TFEC, PDILT, KLF1, MBOAT4, SLCO2B1, PHOSPHO1, SPEF1, SMIM22, TBPL2, ART3, PDCD1, PTHLH, NT5DC4, DNAJC22, FCRL6, PTGDR, IFI35, ADIRF, PSORS1C1, PIK3C2G, APOH,
APOD, CHRNA1, LCN1, PCDHGA3, CPSF4L, VWA3B, KRT222, PRM1, PPP1R14D, HCRT, CERKL, LCT, C18orf63, SIAH3, CYP24A1, FNDC8, CCDC152, NACA2, KLK5, VTCN1, CHRM4, GBX1, FXYD3, GGN, GSTT2B,
NLRP3, IRX4, DRC7, APOA5, SYT5, CD34, MB, GHRH, PDK4, BTG4, GOLGA8M, OR51I2, ADCY4, PATE1, TMPPE, CLEC1A, CLPSL1, ICAM4, CD86, LGALS12, FEV, ALLC, FGF16, LYZL4, DHRS9,
OR52N1, PCDHAC2, DBH, DNAJC9, YY2, ANKRD42-DT, RAD18, BTBD7, LHFPL4, TIMM23, TELO2, QPCT, SEC14L6, TMEM80, CXCL6, STK17B, GADD45A, ACRV1, PRKDC, PLAAT5, PTGR2, AHCTF1, AP3M2, PTCH1, CYTL1,
ETF1, ZNF709, SPAG17, ZFP91, PDS5A, PEPD, POLR3GL, ZNF664, HUS1B, CLCN6, ATP1A3, ACTR5, TMCO4, AIM2, DRG2, HRK, SH3BP4, DNAJC4, TRAF1, ACER2, PHAF1, GNMT, TRPM3, DPF2, LUC7L3,
ACBD4, ZFYVE27, NSD3, CHD5, ZNF324B, SLC26A3, RAG1, ILDR2, NAPEPLD, LPAR1, USP9X, SEZ6, MBTD1, CCDC181, NKAIN1, SESN1, RHBDL3, ZNF518A, SLC27A4, PRXL2B, FGF14, ZFP64, EFR3A, CCNB2, PRMT3,
FCHO1, SUSD4

Decreased expression (127):
DSPP, LRRIQ4, TRPV6, C11orf86, SNTB1, COQ6, RTBDN, KCNJ9, RAI2, PGBD4, TTBK1, TRPM1, CFAP53, CLVS2, SHOX, ACY3, RSPH1, LRRC36, CPLX1, SCN2B, SPATA1, SFTA2, ALX4, TMPRSS6, SLC31A2,
S100G, GGACT, HCN3, HLA-DOB, TMIE, ABCC3, PCDHGA8, MAMSTR, SLC11A1, MOGS, CDK12, NUDT8, MRPS21, TSLIG3C, CENPV, FAM89A, KCP, GUCA1A, PIEZO1, ESCO2, TRMT2B, RNASE1, JPT1, ZNF267, TTC23L,
ZBTB45, FES, DNAAF3, ATP6V1D, WDR45B, NFIB, AGAP1, SMTNL2, GNRH1, RNF167, AP1M1, LARP4B, ATP1A2, SLC52A2, TFDP1, ENDOV, EBLN2, PRDM14, BLOC1S3, ASB14, OMA1, MED12L, CELF5, SH2D7, SLC45A1,
SPARCL1, SERPINB4, RAI1, PPIL1, BRCC3, SLC25A28, VPS29, DNAJA2, SOS1, CDCA4, KCTD20, KIF24, DHX32, PDXK, KCNB2, G0S2, OTOGL, WBP2NL, SLC22A3, TMSB15A, MORN3, MRFAP1, MGST1, FAM184B, ST3GAL6,
SPCS3, SEC31B, VANGL1, AIG1, COL9A1, SHMT2, HGS, PPIH, RHEBL1, SAP130, ANP32B, ZNF621, CALCB, CARS2, SSC4D, CASD1, BCKDHA, NUBP2, BRD7, TUBB2A, DGKG, STX16, ZNF708, CYP51A1, NAP1L4,
NQO1, TSLIG1
